SOX17
Homo sapiens, Harmonizome dataset LINCS L1000 CMAP CRISPR Knockout Consensus Signatures

SRY (sex determining region Y)-box 17. This gene encodes a member of the SOX (SRY-related HMG-box) family of transcription factors involved in the regulation of embryonic development and in the determination of the cell fate. The encoded protein may act as a transcriptional regulator after forming a protein complex with other proteins. [provided by RefSeq, Jul 2008] (NCBI Entrez Gene Database, 64321)

Link: https://ncbi.nlm.nih.gov/gene/64321
Set type: gene perturbation
Association: gene-gene associations by differential expression of gene A following perturbation of gene B
Measurement: gene expression by L1000 assay

Increased expression (249):
CEACAM6, MX1, IFI44L, LAMP3, S100A9, DOCK9, ACSL1, TACSTD2, SLPI, KLK10, LIMCH1, CXCL14, RND3, IFI6, GPRC5A, MET, SNX11, CYP4B1, IFI44, ZDHHC6, CEACAM5, CST6, TNFSF10, PELI1, S100A8,
TRIM22, HSPA1A, KLK11, CLIC5, SCEL, IFIT3, MECOM, TPSAB1, OAS3, IFI27, ALOX5, NAV2, TRIM29, ANXA1, NEBL, ABLIM1, SPRR1B, ISG15, MGLL, FABP4, SCGB1D2, TGFBI, LRP4, ALCAM, HPGD,
S100A12, ZNF185, ADGRF5, CPA3, MYO1B, S100A2, AQP3, IFIT1, GSTP1, COL5A2, GDF15, CASP2, NFATC3, TCIM, KANK1, DNMT3A, CSRP2, PALMD, CXCL8, LXN, SPRR1A, C4BPA, USP7, TCN1, RGCC,
KRT6A, PLA1A, MTUS1, EPHB2, ANXA3, PLAT, CDKN1A, MX2, MKNK2, GJA1, SEC14L1, FSTL1, CNN3, DDX21, CYB5A, XAF1, IFRD1, COL1A1, IVL, SGK1, H2BC5, SPRR2B, RSAD2, SCGB2A2, CFTR,
FNDC3B, SWAP70, TGM2, HERC6, PLCB4, EMP2, FCGR3B, OAS1, CELSR1, AUTS2, PLS3, SLC39A8, GPNMB, MMP1, CBX1, IL1RN, DEFB4A, MALL, ARHGAP29, SERPINA1, MAP4K4, MYO6, LCN2, KLK6, AMOTL2,
BTG1, RANBP2, TPPP3, IRF7, CSTA, IGF1R, SCGB2A1, PDZD8, BIRC3, HSPB8, TUFT1, AHNAK, GREM1, PLEK, GADD45A, CXCL1, LAMC2, SRGN, SLC34A2, ADM, USP6NL, EIF6, OAS2, CXCL2, DDX60,
KLK7, HBB, AHNAK2, PFKFB3, UPF3B, IFIH1, ANKS1A, CELF2, GPX2, TMPRSS2, RALB, FGFR1, MCM2, PNN, SCD5, ABCC1, DYSF, CEACAM1, ADGRL2, PTK2, THBD, LORICRIN, KRT23, CSF2RB, HSPA6,
WLS, TAF1D, TNC, SLC6A14, RPS6KA2, KRT17, CYP2B6, CD55, SLC20A1, SLC19A2, HSPG2, EXPH5, MARCO, ABCG1, DTX4, SYBU, RAPGEF2, BTG3, SLTM, CDC42EP3, EMP1, PPL, ABCA1, DYNLL1, HSD17B6,
TYROBP, LEF1, DACH1, CTBP2, BCL2A1, H2AC6, RABGGTB, PRAME, AFF1, SERPING1, KRT6B, CYFIP2, ARHGEF12, SFTPD, PRG2, FSCN1, ATP10B, PNISR, FXYD3, SYNGR2, SCNN1A, RAB9A, SLCO4A1, BICD2, PMEL,
NEDD9, CRISP3, TNS3, TM4SF1, FARP1, LYPD1, SIRPA, LRRFIP1, KPNB1, IFT57, SMC1A, EGFL6, SLC30A1, ECM1, BICC1, IL1R1, COXFA4, SPINK5, TIPARP, TNFRSF10B, ZC3H15, MYO1C, LMO3, NKTR

Decreased expression (249):
AKR7A2 PEG3 SELENOP DLK1 SYNGR3 AMDHD2 CDC20 AKR7A3 POLG2 PCSK1 TM9SF3 KRT19 CHEK2 CPVL ELP5 CCK CAPZB NELL2 PCSK1N SNCA NKX2-2 DIRAS3 PENK APOBEC3B ABCG2
SIRT3 FOXG1 SI MEN1 AKAP7 CAMK2N1 ENPP2 CHGB NDN SLC6A8 SST RAD23B PDE8B OAT SCG5 TMEM158 RARRES1 MAMLD1 VCAM1 ENPP1 EFHD1 MAGEA12 AURKB PTN GSTA1
PEX11A IFRD2 DHRS2 CSRP3 HIRA AKR1B10 TMEM38B TFF1 CLCA1 UGT2A3 RPS5 ANXA6 ACSS3 TFPI DDOST DNASE2 PITPNC1 CDC42 PBX1 RBM38 KRAS ATP8B4 PADI2 RANBP1 MXRA7
GINS1 B9D1 BIRC5 NLGN4X IL13RA2 DHRS11 NR0B1 TAF9B GLUL ARRB2 KYNU DLST SLC37A4 AHCY COPE SNX10 CES1 NUCKS1 PIK3R1 TMT1A OSR2 TAX1BP3 CLEC2D ANPEP FABP7
CRLF1 MLF1 UBE2S TMEM14A ITM2A CYBRD1 BAD TMEM50B GSTM3 UQCRC1 PDIA3 SLC30A10 IQGAP2 MAGEA3 BAG2 NCAM1 GCG MANEA GPR183 RAB40B EPAS1 TRIP13 LSM2 TYMS ALAS2
DNAJC12 ACOX2 MRPL12 KRT8 AK4 PAGE4 DAZAP2 MPI RNF167 MAGED1 ATP6V0E2 PAFAH1B3 SLC5A6 C1RL SGCB C1QBP GAPDH PRMT1 LAPTM4B SGPP1 ABCB1 SNRPB HACD1 TIPRL APOM
G6PD AMH CCNA2 NR1H3 PDK4 PBLD NPM3 OLFM1 CLU GTSE1 SNAP25 LSP1 SCRG1 ADCY3 NBL1 KPNA2 DALRD3 ARF5 RNF130 TOX KLHDC3 MAPK1 TENT5C CCR5 SLC25A11
MAGEA1 APOA1 TMEM230 RNASEH2A NPTX2 BSG MYT1L CXCL12 LY6H GNA13 GPR37 RTN1 POLR2D NUDT6 FBXO11 COQ8A TRAM1 PRDX4 SFRP4 SUB1 GTF2H4 SPCS1 PRKCB GLRX5 GAP43
HSD17B2 TSNAX CCT4 MRPS16 H1-10 BRINP3 TCEAL2 AFP GLOD4 IGFBP2 PEG10 NDP METRN HOXD11 DCXR MTTP PLP1 GKN1 CDCA3 ZNF274 COMMD4 CDKN3 ARL6IP1 PFN1 H2AX
CLDN7 WDR70 CRTAM PDP1 MCOLN1 BCAP29 HAUS4 SEPTIN9 FGF13 DLGAP5 TUBB2A SCAMP1 IGFBP1 PHB2 ADCY2 CPS1 TCAF1 MAOB ABHD14A WT1 ACE2 ECI2 GFER TFF2
